Organism: Homo sapiens
Source: CM4AI KOLF21J CRISPRi Gene Perturbation Atlas, Harmonizome

Up-regulated genes (302):
ABCA10, ABCB1, ABCG2, ABCG8, ACP2, ACTL6B, ADAM8, ADAMTS17, ADAMTS6, ADPRH, ADRA2C, AGPAT1, ALAS2, ALKBH5, AMH, ANKRD33, ANKRD44, ANKS4B, ANTKMT, AP3M1, APOBEC3B, AQP4, ARHGAP24, ARHGEF33, ARID5B,
ARPC5L, ASB14, ASCL3, ASCL5, ASIC1, ATOH7, ATP13A5, ATP2A1, ATP5MGL, ATP6V0A4, AVEN, BIK, BMP1, BRINP2, C10orf143, C1orf54, C9orf152, CABP1, CARD6, CARMIL3, CASR, CBFA2T3, CBLN2, CCDC112, CCDC160,
CCDC85A, CCDC88B, CD163L1, CD1D, CD37, CDH12, CDHR2, CDK15, CFAP144, CFAP43, CFAP53, CFAP61, CGB7, CHTF18, CIITA, CIST1, CLDN23, CLIP1, CLTRN, CLUL1, COL6A6, COLEC11, COQ8B, CTF1, CYP21A2,
DAGLA, DBP, DEPDC7, DNAH1, DSC3, DYNLT5, EBF1, EIF3J, EIF4EBP3, ELAPOR1, ERFL, ERICH5, EXTL1, EYS, EZH2, FAAH, FAM107A, FAM43A, FAM53A, FAM76B, FARSA, FBXL14, FFAR4, FGF8, FGR,
FIBCD1, FIBIN, FKBP9, FMO1, FNDC8, GABBR2, GCK, GDPD4, GLRA1, GOLGA6L9, GPR149, GPR179, GPX2, GRB7, GSG1, H1-0, H3C13, HCLS1, HDAC5, HIP1R, HMGB3, HNRNPA2B1, HPCA, HSD17B1, HSD17B2,
HTT, IRX4, ITGA7, JCAD, KANK4, KCNAB3, KCND2, KIAA1671, KIF22, KIRREL3, KMO, KRTCAP3, LBHD1, LBP, LCAT, LGALS3, LGR6, LHFPL2, LILRB3, LIMS2, LIPI, LOC114841035, LOC122539214, LRP2BP, MAFB,
MAN2A2, MANSC4, METTL27, MIDEAS, MMGT1, MMP21, MMP28, MS4A12, MS4A15, MYL7, NCBP3, NDST2, NFATC2, NGF, NHLH1, NMB, NPAS2, NPDC1, NUCLEOLIN, NUDT12, NYAP1, ODAD4, OGDHL, OR2AG1, PACRG,
PADI2, PAPOLB, PAQR3, PARP10, PASD1, PCDHA10, PCDHB15, PCGF6, PDF, PDZD9, PGM5, PHF24, PIDD1, PKP3, PLCXD3, PLEKHO2, PLXNA3, POLM, POLR1E, PPP1R12B, PPP2R2B, PRDX2, PRODH, PROKR1, PRPF18,
PRPH2, PRRT3, PRX, PTGDS, RAB3IL1, RADX, RAMP3, RARA, RASGRF1, RASGRP1, RBM46, RDH16, REC8, REEP1, REM2, REN, RFX3, RGS2, RHOU, RIMBP3C, RIPPLY2, RSPH4A, S1PR5, SCT, SDF2,
SDHAF1, SEC14L6, SERPINB10, SEZ6L, SFSWAP, SGCZ, SH2D6, SH3TC2, SHLD3, SLC22A13, SLC22A23, SLC25A40, SLC2A7, SLC47A1, SLC5A8, SLC6A1, SLC7A3, SLCO4A1, SLIT1, SMPD3, SNAP25, SNCB, SOAT1, SOX7, SPATA33,
SPDYE12, SPIN2B, SPR, SPTB, SRA1, STARD8, STRBP, STYK1, STYXL2, SULT1A3, SULT6B1, SVEP1, TBC1D9, TEP1, TGFB2, THBS3, TIGIT, TINCR, TINF2, TLE2, TMEM235, TMOD1, TMPRSS12, TNFSF13B, TP63,
TRIM58, TSG101, TUBA4B, UBE3D, UNC5D, UNC79, UPK1B, UTP6, VPS50, WDR87, XKRX, ZC3H11C, ZEB1, ZMYND12, ZNF225, ZNF275, ZNF324B, ZNF575, ZNF615, ZNF668, ZNF671, ZNF684, ZNF70, ZNF705A, ZNF783,
ZNF850, ZNG1C

Silenced gene: DDX51
